# foxa1_23539448_lncap_lof_human_gpl10558_gse37314

Organism: Homo sapiens
Source: Harmonizome dataset GEO Signatures of Differentially Expressed Genes for Transcription Factor Perturbations
Set type: transcription factor perturbation
Association: gene-transcription factor associations by differential expression of gene following perturbation of transcription factor
Measurement: gene expression by microarray

Increased expression (202):
ABCA7, ITGA3, RTBDN, ZNF589, GRIPAP1, ABCC5, LSR, H4C11, HACD2, CCDC92, H1-2, MERTK, ACHE, BCL10, ACIN1, FGB, IRX3, ACTR2, PLAU, FRS2, CDC42EP4, GUSBP2, FCRL3, OR8J3, SH3RF1,
NALF1, ZNF160, WASHC1, H2BC4, ENG, SLX9, CFAP206, GRAMD4, FIP1L1, VDAC2, SNAI2, SDC3, RTN1, PGLYRP2, MYLK, TOR1AIP2, ROPN1L, TMEM41B, ELF4, ACE2, AHNAK, TAGAP, HGS, POLR2M, SBSPON,
TMCC1, AHSA2P, CDKN2B, HLA-DOB, PNPLA8, TMCC3, GRHL3, LINC02908, INSC, SON, SPTLC1, PPP1R3D, ALPK3, EEIG1, DDX24, DAPK1, GPBP1L1, DDR1, MYBPC1, H6PD, GOLT1B, CADM1, AK1, PLPPR2, DSTN,
TBC1D13, ARL4A, TERF1, ZNF428, ITLN2, DEFB104A, GMNC, HTN3, NUGGC, SYT1, DCAF12L2, CISD2, UBE2H, SLC25A24, ABHD12, CHST1, ARFGEF1, TMEM174, ATP2A1, DUSP2, TENM1, MOV10, SNORD13, AXL, DIPK1A,
AP2M1, ABHD18, TGFBR2, INSL5, NMRK1, HDHD2, TM9SF3, STX3, RAB11FIP5, DUSP3, MIR577, MYCT1, CNR2, ACAA1, COX6A2, TMEM62, TPD52L2, ST13P4, SLC28A3, PTPRM, SCPEP1, H2AC6, WFS1, PITPNM2, H2AC19,
FGFR1OP2, SPTLC3, HES6, PLXNA1, SYVN1, H2AC18, EHMT1, SLCO1C1, LOC154761, CCDC9B, ZNF83, SPRY1, SERINC3, STAM2, EAF1, SELENOW, VAMP7, MYOF, SULT1A1, MBD1, SFXN5, DIO3, H2AC20, CELF1, GPC6,
NXPE3, GSTTP2, SNAP91, F5, LANCL2, RBBP7, RHBDF1, MIR451A, SKIC3, PIK3R1, BCAP31, FOXD4L1, SCYL2, GRB7, NBPF14, AMY1A, CASTOR1, SRY, CCDC174, KRT16P2, TPBGL, PCMTD1, SLURP1, OST4, AKIP1,
CXCR3, REST, CSF3R, WDR17, IFNAR2, ZYG11B, H2BC5, PRELID3A, NMT2, EPYC, TNNI3K, CDV3, MCEMP1, F3, NBR1, ZNF493, PLEKHA1, WBP4, EFNA2, FIBIN, CRNDE, IRF6, DEFB132, STOM, PLXNB1,
MLEC, FANCL

Decreased expression (387):
TOMM6 SSBP4 NVL CCNH TUBB8 BBS4 FGFRL1 SPATA2L WWC1 KIF24 AGBL3 NPHP1 MSRB1 KDM2B CALD1 CMTM1 FCRL5 OSR1 CGRRF1 TMEM145 DPRX DCP1B ATP8B2 MIR135B SPIRE2
PCDHGC4 HES4 TAOK2 DNAH9 MIR1302-3 EXOG AP4M1 PTK6 TSC1 OTOG COX5A FAM86C1P FAM111A CENPQ RIMS1 ISYNA1 LILRB2 EMILIN1 PSMD14 SLC2A12 LMBR1 POLD2 NAT10 TFPI SRSF3
PREX2 GTF2H4 SMUG1 RBP1 NDUFAF4 ATM MMP20 PCCA ATP8B4 CSN2 BGLAP MIR26A1 CHAT CHCHD5 CCN4 TTTY4C ATP6V1G1 TK2 CDK5RAP1 IFT52 MDP1 HASPIN LRIG1 MPHOSPH6 LINC02902
OR4E2 CGGBP1 NOX1 SNAPC2 SPRYD7 PRPS1 SEC13 LOC728323 ASCL4 PLEKHF2 VSIG8 CYREN UNG PAWR FAHD2B RWDD2A PML HNRNPUL1 FRRS1L LOC650293 COQ9 APIP BLOC1S6 TNFRSF19 CNIH4
ACSL3 OGDH ANAPC15 TMTC1 RNF26 HAX1 COA7 KRI1 BOLA1 KDSR LOC100129307 PTGES2 PGM3 GTPBP4 DHTKD1 REX1BD ACAD8 CEP20 MAPKAPK3 ODF2 SLC1A3 SCARNA18 RLN1 SLC5A5 C1orf116
DHX30 TRIM49D2 UBXN7 RPL23AP53 SUPT4H1 TRUB2 SLC14A2 FAF1 NCKAP5 SKP1P2 ACVR2B ANKRD16 STEAP1 CIAO2A EPS8L2 ANKDD1B SNORA79 DNAJC12 RPL23AP7 SASH1 FAM86HP ADAM29 DNAJC10 METTL22 RBM12
ZFP69B HDHD5 NOP14 LARP1B CDH12 NEB LRRC20 DCTPP1 UBE2M SCARB1 TRIM58 POLR3C ADA2 HAUS1 KCNC4 DENND1A SRPK1 NCAPH2 SLC43A1 HDDC3 MACROD1 RFC2 GAGE12F OR8B2 DKK4
OR2W1 HCFC1R1 DLX2 PSPN LRP3 MUC4 NUP62 IFITM5 C1QTNF9B MRPL4 U2AF1 DDI2 ARMC6 PFDN6 BOLA3 COL11A2 P4HTM OR2A9P RSAD1 LSG1 MIR586 HMBS PKNOX2 DNAJC21 RUMY1
IL4I1 MFAP3L RFXANK NENF HSPD1 SLAMF8 LOC440040 ABHD17C PTPRA SLC8A3 PRAC1 ZNF280D FXYD2 HMGA1 RIPK2 IL16 MIF4GD PHAF1 TIMM29 METRNL DLL3 GHDC NUP188 SPACA4 PCGF6
LVRN WFDC3 KRTAP5-9 ZNF232 MIR383 KLHDC9 NPTX1 SPCS1 ZNF519 PYCR1 LOC81691 ALG12 TTC22 BDH1 GAS6 CMC2 PPP4R4 RPF2 PTGER3 MAGEB4 PARL NUBP2 ERCC1 SLC45A3 MRPL40
NR4A1 DLX1 NHLRC2 HSPA12A LINC00557 CHDH RNF216 KLRK1 SNORA67 DNAI1 KCNK7 MDH1 HMGN2P46 SLC35F3 PASK RGS9BP METTL21A USP13 PSG6 MED16 GLDC MAP3K20 SSX3 SNORA58 SLC22A3
TRIM23 YBX1 UFSP2 PRMT1 NUDT6 SLC25A16 MT1F PPIAL4C CFAP91 ORC5 H2AC1 PHB1 DIO2 LPCAT1 ANKRD30BP2 ACOT7 CTXN1 SMN1 GPX3 DDX52 WARS1 SEPTIN4 MTNR1A ATP23 RBM18
CRYBG2 JADE1 SMIM8 CERS2 FBXO4 ZNF12 AP2A2 NXN LOC645202 ZNF454 TUT7 RIOK1 TMEM101 CSRNP3 MPZL2 KNDC1 PTPRQ LAMP2 RAD51 RGPD3 ATAD5 LOC644189 MMP15 ZC3H7A NAT8
FNIP2 PGAM4 MAPT CRISPLD2 POLR3G PCGF3 SUN1 PCDH19 SLC44A3 IQCH EXD1 FAT1 PIK3C3 ZNF860 REPS2 ATG4A DCTN1 PRRG4 EXOC2 SCAF11 JUP TMEM198 CYP3A5 CCDC160 CTTN
CEP164 RPL11 TAF1C LSMEM1 TM2D2 CSPP1 SOCS1 CLIP3 GEMIN8 ANKRD30BL HDLBP SCD DKFZP564C152 TLR3 MSL2 DMKN PATE2 ADAM15 CELA3A CAPNS1 CTAGE6 PPFIA1 GAS2 CRIP2 LIMK2
EHD4 TANGO2 RBCK1 CIDEA ZNF823 SMIM29 GOLPH3 PLD3 RHOB MINK1 KRT6B AP1S2

Study: GSE37314
Link: http://www.ncbi.nlm.nih.gov/geo/query/acc.cgi?acc=GSE37314
